Set: CRCGN010_HEPG2_24H:E15
Species: Homo sapiens
Database: Harmonizome dataset Carcinogenome Chemical Perturbation Carcinogenicity Signatures
Description: 2-methyl-4-oxo-3-(2-propynyl)-2-cyclopenten-1-yl 2,2-dimethyl-3-(2-methyl-1-propenyl)cyclopropanecarboxylate 5.3 um perturbation at 24 h in HEPG2 (Carcinogenome)
Set type: small molecule perturbation
Association: gene-small molecule perturbation associations by differential expression of gene following small molecule perturbation
Measurement: gene expression by L1000 assay

Increased expression (41):
P4HTM, MAP7, SMARCD2, RPL39L, MYLK, STAP2, MOK, STK10, CIAO3, COPS7A, EAPP, HLA-DMA, JADE2, CARMIL1, GSTZ1, RRS1, E2F2, RPP38, CDC45, MLLT11, BPHL, ABCC5, CHMP6, CLPX, IKBKE,
LPAR2, ADRB2, BACE2, SLC27A3, HDGFL3, ANO1, IKZF1, CEBPZ, DLGAP3, CHN1, CDCA3, NR1H2, ZNF589, CCNA1, DIPK1A, NANOS3

Decreased expression (23):
CCNB2, NT5DC2, CNDP2, TLR4, FIS1, RAI14, HERPUD1, PCNA, PKIG, ISOC1, PRPF4, FASTKD5, DNTTIP2, LDHD, AKR7A2, PEG10, CASP7, NRIP1, DNM1L, TARBP1, USP6NL, POLR2I, DSG2
